Organism: Homo sapiens
Source: Harmonizome dataset Tahoe Therapeutics Tahoe 100M Perturbation Atlas
Set type: drug perturbation
Association: gene-drug perturbation associations by differential expression of gene following drug perturbation
Measurement: gene expression by RNA-seq

Increased expression (100):
- NLGN1 (neuroligin 1)
- GAPDH (glyceraldehyde-3-phosphate dehydrogenase)
- SEMA3A (semaphorin 3A)
- HSP90AA1 (heat shock protein 90 alpha family class A member 1)
- HSP90AB1 (heat shock protein 90 alpha family class B member 1)
- SEMA3C (semaphorin 3C)
- RAB7A (RAB7A, member RAS oncogene family)
- RRM2 (ribonucleotide reductase regulatory subunit M2)
- ADIPOR2 (adiponectin receptor 2)
- VMP1 (vacuole membrane protein 1)
- ZSWIM6 (zinc finger SWIM-type containing 6)
- TPI1 (triosephosphate isomerase 1)
- RPS12 (ribosomal protein S12)
- SCD (stearoyl-CoA desaturase)
- HMGA2 (high mobility group AT-hook 2)
- TPM3 (tropomyosin 3)
- PPP6R3 (protein phosphatase 6 regulatory subunit 3)
- ERC1 (ELKS/RAB6-interacting/CAST family member 1)
- ERRFI1 (ERBB receptor feedback inhibitor 1)
- DST (dystonin)
- HDAC9 (histone deacetylase 9)
- LRBA (LPS responsive beige-like anchor protein)
- ARIH1 (ariadne RBR E3 ubiquitin protein ligase 1)
- EXOC4 (exocyst complex component 4)
- IMMP2L (inner mitochondrial membrane peptidase subunit 2)
- SLC7A11 (solute carrier family 7 member 11)
- RAD51B (RAD51 paralog B)
- NFAT5 (nuclear factor of activated T cells 5)
- CCSER1 (coiled-coil serine rich protein 1)
- LOC102724023 (glutamine amidotransferase class 1 domain containing 3B)
- TAS2R14 (taste 2 receptor member 14)
- LDHA (lactate dehydrogenase A)
- FNIP1 (folliculin interacting protein 1)
- TBC1D5 (TBC1 domain family member 5)
- LPP (LIM domain containing preferred translocation partner in lipoma)
- TUBA1B (tubulin alpha 1b)
- MED13L (mediator complex subunit 13L)
- YAP1 (Yes1 associated transcriptional regulator)
- CCND1 (cyclin D1)
- MYL6 (myosin light chain 6)
- BRD2 (bromodomain containing 2)
- TENM3 (teneurin transmembrane protein 3)
- PCLO (piccolo presynaptic cytomatrix protein)
- RPL3 (ribosomal protein L3)
- ASXL2 (ASXL transcriptional regulator 2)
- PSMD14 (proteasome 26S subunit, non-ATPase 14)
- CDK6 (cyclin dependent kinase 6)
- UBE2D3 (ubiquitin conjugating enzyme E2 D3)
- SETD5 (SET domain containing 5)
- SPATS2 (spermatogenesis associated serine rich 2)
- HSPA8 (heat shock protein family A (Hsp70) member 8)
- IGF2BP3 (insulin like growth factor 2 mRNA binding protein 3)
- GPBP1 (GC-rich promoter binding protein 1)
- EIF4G3 (eukaryotic translation initiation factor 4 gamma 3)
- EXOC6B (exocyst complex component 6B)
- FTL (ferritin light chain)
- PRDX1 (peroxiredoxin 1)
- PCDH9 (protocadherin 9)
- EEF1A1 (eukaryotic translation elongation factor 1 alpha 1)
- LRMDA (leucine rich melanocyte differentiation associated)
- TRIO (trio Rho guanine nucleotide exchange factor)
- SIPA1L1 (signal induced proliferation associated 1 like 1)
- CSNK1A1 (casein kinase 1 alpha 1)
- MKI67 (marker of proliferation Ki-67)
- SYNE2 (spectrin repeat containing nuclear envelope protein 2)
- RLF (RLF zinc finger)
- INTS4 (integrator complex subunit 4)
- EZH2 (enhancer of zeste 2 polycomb repressive complex 2 subunit)
- ASH1L (ASH1 like histone lysine methyltransferase)
- INTS6 (integrator complex subunit 6)
- GSK3B (glycogen synthase kinase 3 beta)
- SQSTM1 (sequestosome 1)
- EIF4G1 (eukaryotic translation initiation factor 4 gamma 1)
- ANKS1B (ankyrin repeat and sterile alpha motif domain containing 1B)
- CALM2 (calmodulin 2)
- PMEPA1 (prostate transmembrane protein, androgen induced 1)
- USP34 (ubiquitin specific peptidase 34)
- HIVEP2 (HIVEP zinc finger 2)
- TOP2A (DNA topoisomerase II alpha)
- ARID1B (AT-rich interaction domain 1B)
- EFNA5 (ephrin A5)
- RPL4 (ribosomal protein L4)
- VPS13B (vacuolar protein sorting 13 homolog B)
- PIK3R3 (phosphoinositide-3-kinase regulatory subunit 3)
- JMJD1C (jumonji domain containing 1C)
- CLTC (clathrin heavy chain)
- NOP58 (NOP58 ribonucleoprotein)
- YBX1 (Y-box binding protein 1)
- ZFAND3 (zinc finger AN1-type containing 3)
- FOS (Fos proto-oncogene, AP-1 transcription factor subunit)
- BABAM2 (BRISC and BRCA1 A complex member 2)
- EXT1 (exostosin glycosyltransferase 1)
- RTN4 (reticulon 4)
- RAB1A (RAB1A, member RAS oncogene family)
- AGO3 (argonaute RISC catalytic component 3)
- EIF5 (eukaryotic translation initiation factor 5)
- ERBB4 (erb-b2 receptor tyrosine kinase 4)
- ERBIN (erbb2 interacting protein)
- GOLGB1 (golgin B1)
- RPS3 (ribosomal protein S3)

Decreased expression (100):
VIM, AREG, TMSB10, ALDH1A1, HSP90B1, PTMA, NAP1L1, HSPA5, CLDN1, MGAT4C, SMURF2, AHNAK, EEF2, NHSL1, PDE4D, RPL35A, MYL12B, ZNF217, TMEM123, RPL23, CANX, GNAS, CUBN, EGLN1, RPS27A,
ANKRD12, PCBP2, BCHE, HMGA1, ATP5F1B, NR5A2, ADGRG6, WDR45B, NR2F1, ZNF804A, UBC, DLC1, GCG, YBX3, KLF6, FGF20, BIRC3, STARD4, CXADR, ITGBL1, GARS1, KDM3A, UBE2D2, LMAN1, IFIH1,
VCL, SLC38A2, FGFR1, KPNB1, PDIA5, RPS24, SERPINB2, STAG2, PJA2, PCNP, CELF1, MAP3K2, MARCHF6, MYL12A, GNAI1, HMGB1, MAP1LC3B, CAVIN1, BTG3, CCNI, SLC38A1, GNL3, LDHB, LOC112694756, ARHGAP12,
TM4SF1, CNOT2, DRAP1, FBXO11, BIRC6, NDUFV2, CHD4, UBE2K, NCEH1, PDIA3, WWTR1, ZFAND6, RPLP1, HNRNPD, RASA2, HSPD1, TFPI, S100A6, B4GALT5, RYK, PPP3R1, NDFIP1, DDX46, SCAMP1, KIF5B

Set: DT-061_A-427
DT-061 perturbation in A-427 cell line (Tahoe Therapeutics)
